Organism: Homo sapiens
Source: Enrichr library Old CMAP
Set type: genes differentially expressed after treatment with a drug or compound
Resource: http://www.broadinstitute.org/cmap/

Up-regulated or higher (100):
ZNF227, FZD7, RYR2, EDAR, TUBB2B, DUSP13B, DNAJB1, PREX2, MBD1, ZNF74, QTMAN, CALCOCO1, ONECUT2, SLC6A8, JAG1, HSPA1A, NMT2, USP7, CCKBR, KDM6A, ESR1, DNAJB4, PXDC1, ABHD3, HMOX1,
HYI, DIP2C, TLR5, MLLT11, TTLL3, CSRP2, GGT1, ARL4C, TPM1, CTDSPL, SNX13, MAP3K8, PCDH1, LRRC23, AURKA, NAP1L2, PALM, NXPE3, SPEG, RER1, DIO2, CD70, WSCD1, PAQR6, SERPINH1,
HSPA1L, PATJ, BST2, SLC7A11, KCNK2, DNAJA1, KCNJ5, PER2, RGS2, MYCL, FGFR2, ALDH3B1, HSPA4L, CAPN9, P4HA2, RFPL3, OAS2, BCL2, VIPR2, PTPRN2, BAG2, PRLR, ZNF286A, ANXA2P3, PRB1,
FLJ11292, SPRED2, BCAS1, L3MBTL1, GZMK, FBRS, SAMD9, NCAM1, VPS13D, GYPB, CLSTN2, MAGOH2P, CHORDC1, RASGRP2, GSTP1, RCAN3, RFPL2, DMPK, HSPA6, GASK1B, HSPH1, INO80D, WNT7A, BIN1, RASSF4

Down-regulated or lower (100):
ABCA3 ADGRA3 AMDHD2 ANKS1A ARID3A ARID4A ATAD5 AXIN1 BAHD1 BAP1 BCL7A BDH2 CAMTA2 CASP3 CDK3 CEBPA CENPB CHAC1 CHKB CINP CISH CLN6 DDX54 DMTF1 EGR3
EHMT2 FAAP100 FAM114A2 FAN1 FBXO46 FKBP10 FKBP14 FRAT1 FUT1 FZD2 GALK1 GPRASP3 GTPBP2 ID1 IRAK4 KCNN4 L2HGDH LCP1 LHFPL2 LINC00115 LINC00339 LNPEP MAFB MED24 MEIS1
MID1IP1 MINDY1 MMACHC MYC NEO1 OPA3 OSGEPL1 PARD6A PCOLCE2 PGP PIGZ PLEKHO1 PMEPA1 PPP6R1 PRKCD PRSS8 PWP2 QTRT1 RASGRP1 RBM15B RIBC2 RNASEL RNF25 SAMHD1 SCO2
SETMAR SIDT1 SLCO4A1 SNHG3 SOX12 SOX3 SP140L SYTL2 TAP1 THEM6 THOP1 TPCN1 TRABD TRMU TULP4 UBQLN4 UGGT2 UNC119 VPS33A VPS54 WDR76 XYLT2 ZBTB10 ZNF552 ZNF668

Gene set: monorden-6979
